Set: BC-20-WA90_10uM
Species: Homo sapiens
Database: Harmonizome dataset NIBR DRUG-seq U2OS MoA Box Gene Expression Profiles
Description: Dose=10uM, Smarca2-IN-7, ATPase SMARCA2, SMARCA4 Inhibitor targeting SMARCA2, SMARCA4 (Novartis, 145986542)
Link: https://pubchem.ncbi.nlm.nih.gov/compound/145986542
Set type: drug perturbation
Association: gene-drug perturbation associations by differential expression of gene following drug perturbation
Measurement: gene expression by RNA-seq

Increased expression (419):
UPP1, CLPTM1L, COX8A, TIMP1, FAU, CLU, PHPT1, RPS27, GPX4, SELENOM, RPL37, ROMO1, RPL28, COX6B1, TMSB10, RPS21, COX5B, CCNI, RPLP1, MZT2B, RPL38, NAA38, RPL18A, RPS18, UBB,
RPL13A, RPS29, RPLP2, TBCB, C12orf57, ECI1, RPS5, RNASEH2C, S100A9, RPS15, MRPL13, COX6A1, NENF, ATP6V0B, POLR2I, DNAJB2, PSMB6, UBA52, LAGE3, RPS3, MYL12B, NDUFB7, RPL37A, DDAH2, SERF2,
RPL18, VPS28, MZT2A, NDUFA11, GSTP1, ELOB, ERGIC3, ANAPC11, CCDC167, BLVRB, RPS9, UBC, CKB, SNRPB, RPL35A, CENPM, RPL41, RPL36, ID1, NDUFB11, RPP21, RPL35, COMMD4, APLP1, BLOC1S1,
RABAC1, RPL32, UQCR11, DTYMK, TUFM, TMEM219, NDUFA13, YIF1A, HSPB1, SLC25A6, NDUFS8, MRPL41, AURKAIP1, MAGED2, SSNA1, TIMM17B, BOLA2B, UQCC2, FKBP2, PSMB3, ALKBH7, RPS11, NDUFB9, NDUFA3, RRAS,
SSR4, APOBEC3B, RPS10, RPL31, SNX8, PTRHD1, MDK, TMEM160, FDXR, MRPL52, BCL2L12, NNMT, COX7A2, PAFAH1B3, PTOV1, RNASEK, NAXE, PNKD, KREMEN2, METRN, GADD45GIP1, TNFRSF12A, HSD17B10, NME4, BCL7C,
RPL8, RPL15, PSMC3, DRAP1, COX4I1, CHCHD5, OST4, MCRIP1, RUVBL2, GNB2, DPM3, RPS15A, DNPH1, NDUFA2, CIAO2B, HAX1, FLOT1, SLC29A4, MGST3, UQCR10, TMEM9, RPS28, ZDHHC12, ATP5MF, PFDN5,
MPG, TSTD1, FAM89B, CNFN, NAT14, SCAND1, ETHE1, NDUFB10, FAAP20, POLR2L, SMAD6, RACK1, UXT, TMEM205, ZNF90, GUK1, NDUFS7, UQCRC1, TNNT1, TIMM10, DYNLRB1, ACOT1, KCNQ2, ELFN1, NDUFC2,
FXYD1, CHLSN, RPS2, DDTL, ARPC1B, NDUFV1, PTGES2, SIGIRR, MFGE8, DCTN3, RPL30, FIS1, LIN37, PIKFYVE, RPS26, TALDO1, SLC52A2, MIEN1, CD320, C19orf53, JOSD2, ZNHIT1, C19orf33, EEF1D, TRMT112,
RPS16, TMEM109, RASGRP2, WDR13, ACOT2, MLF2, CRIP2, ATP5MC1, CLPP, PSMG3, NDUFC1, CHAC1, GABRD, CDC34, TECR, MICOS13, NDUFAF3, RPS17, SLC12A5, CHURC1-FNTB, COPE, GET3, GALK1, PFN1, POLD4,
PLK5, GAPDH, PAGE2B, MRPL55, UBXN1, ASMTL, CSNK2B, PMM1, ADM, ATF4, TNK2, CISD3, TMEM258, TMEM54, FLYWCH1, METAP2, HMG20B, C19orf81, PEX14, ETFB, GABARAP, AGTRAP, TMEM53, TAF6, NDUFA9,
CTXN1, CCDC85B, MAD2L2, SLC7A8, ATOX1, PAQR4, CBX7, S100A6, UBL5, ADRM1, MARK4, PSMB4, DGAT1, PAXX, ERCC1, MRPS11, ZNRD2, FBF1, TUBG1, CAPNS1, SELENOW, CCNB1, GNG5, CARHSP1, AGPAT2,
PPP1CA, LGALS1, COXFA4, NME3, YIF1B, CCND2, ZFP30, NDUFB4, SUN3, PDXK, NDUFA6, SFTPA2, MAFA, TEAD4, IFI27L1, METTL26, PCBP2, DECR2, PACS2, RPLP0, CIB2, DNLZ, MYBL2, ATP5ME, MDH2,
GSTO1, IFT43, HRH3, MRPL40, C11orf71, ISG15, PRDX5, RSL24D1, BSG, TAF10, ASAH1, CYSTM1, SSBP4, FTL, HID1, MESP1, RNF223, NPPC, SCAMP3, SYNGR2, ACYP2, PTP4A3, BUD31, ARL2, PDZD2,
POLR2E, NOSIP, PLXDC1, ACAP1, BAD, SCNN1D, RNF181, PARD6A, RPS19BP1, DMAC1, ENHO, MYL9, NR4A1, NDUFB8, RAD23A, MRPL54, KLRC3, RPS19, B4GALNT1, REEP2, ARPC4-TTLL3, FRG2C, SAMD11, CRLF1, TMBIM6,
TLE5, BATF3, ZNF345, CALM3, DUSP28, APRT, TXNRD1, IFI27L2, SMDT1, DGCR6L, GNAZ, SNTA1, HSD17B14, CHMP4B, CLIC3, ACOT13, DHPS, SELENON, TP53I3, GIT1, ZNF593, TMEM134, FTCD, RPS7, EIF3K,
AVPI1, RNASEH2A, LRRC28, PHC2, TMEM208, TJAP1, FBXW5, HES7, IBA57, TMA7, POLR2G, HMGA1, PSME2, SLC66A1, CENPX, RTN4RL2, NUDT14, PTTG1, PNPLA6, TRAPPC3, GAS6, C8orf82, TEKT4, TRPT1, CERS4,
ATP6V1F, HINT2, MRPS34, S100A2, MAPK3, PDZD4, SYNGR1, EGFL7, UNC93B1, RPL7A, CAMK2N2, NR4A3, CARD19, ANKRD9, ISG20, SNRPA, PABPC1L, U2AF1L4, RNF130

Decreased expression (430):
HRNR, SPARC, KRT75, FHL2, FSTL1, CPA4, KRT34, KLK6, CNN3, TPM1, NFKBIA, SERPINH1, TGM2, COTL1, CAPN2, RXYLT1, TARDBP, NCF2, LRRC37B, STEAP3, PMEPA1, DNAJC5, PEA15, BZW2, TUBB6,
LAYN, PKM, LOXL1, TRIM16, CMTM3, DYSF, MAGED1, CDC42EP3, ENO1, RPS14, EDN2, CHD4, PCLO, PDLIM1, NPPB, MCM3, PEBP1, TAGLN, TIMP3, CXCL14, ALDH9A1, STX3, EVA1A, ST6GALNAC5, FKBP1A,
MINDY4, IGFBP5, YBX1, KRT81, CALB2, CCDC9B, NDN, CKAP4, KRT17, MTCH1, INHBA, MSMO1, PHGDH, SYTL3, SCD, WNT11, TGFBI, PHLDB2, HNRNPAB, MCAM, CTSC, ACTN1, RBP1, RUNX2, JPT2,
HNRNPA2B1, LAMB3, RASGRF1, SUGCT, KRT15, RPL11, KRT8, SPATS2L, SDK1, GSTM4, MRFAP1, RAN, SFPQ, FRMD5, RBM3, PRAME, SDC2, PALLD, SPANXB1, TMEM45A, KRT33B, EDARADD, CREB3L1, KRTAP2-3, SARAF,
CIAO2A, EIF4G2, GLS2, CALM2, COL4A2, EMP1, IL7R, PKIB, ANXA8L1, SRPX, DYNLL2, CLDN4, OCIAD2, SF3B6, TOMM34, GPRC5A, CALD1, UBL4A, S100A10, FDFT1, POTEF, KRT80, EPHB2, ENC1, HPS4,
CA12, NEDD9, MAGEA1, GPBP1, PHLDA1, KRT18, ANXA5, MMP24, TNNT2, CNDP2, MPC1, ANXA2, EIF3B, LPIN1, RAC2, MRPS18B, SH3BP5, ZMIZ1, AXL, ENOPH1, AOX1, AKR1B1, TSPAN3, HNRNPA1, LTBP3,
HRCT1, PDLIM4, CCDC50, YWHAQ, PPIF, KPNB1, HNRNPD, LOXL4, HNRNPF, LYPD1, TPT1, ARG2, AFG3L2, LGALS3BP, DNPEP, NAP1L1, ADI1, SOX9, CMSS1, MAGEA3, TMEM97, ASPH, SP100, MAGEF1, TPST2,
MAP2K1, CRADD, DEPP1, DHX9, C1orf198, SRPX2, SPTB, ACKR3, SERPINE2, COL1A1, CATSPER1, PFDN1, RIPOR2, AGPS, MYH9, EPB41L2, PRPF19, P4HA2, PXDN, IDS, PXMP2, PLK2, ZNF395, KTN1, CDC42,
PPY, ELFN2, EXT1, RTN4, PDIA6, ALDH3B1, CCBE1, ANXA10, MYO1B, FLNA, YBX3, COL13A1, TPST1, UBE2E3, LASP1, NOLC1, EIF2AK2, FGF1, FUCA2, UCP2, RMDN3, DCBLD2, OSBPL10, NPM1, HSP90AB1,
MRPS10, TNFRSF1A, ARHGAP17, LRRN1, TNS1, LCTL, RBPJ, GDPD5, SRP14, SLBP, EIF3I, SET, MAGEA11, COMMD7, DHRS2, KIF5B, GPC4, F2R, SMIM29, DOCK2, ANLN, RNF11, PTPRN, CYCS, UBE2B,
HSP90AA1, HMGCS1, SERTAD4, EHD1, LAMC2, TSPAN5, PRDX3, MAGEA4, L1CAM, WFDC3, SYNPO, VAPA, EIF2S1, MMP2, MT1H, RTF2, PDLIM2, EWSR1, LOXL2, FOLR2, CCDC62, WWC1, PPME1, UBE2N, NPC2,
SLC2A1, DHCR7, CDPF1, GPT2, MYH10, CYTL1, PARVA, C5orf46, PNPO, PLAU, PSD3, ELOVL6, SRSF3, KRT7, AP1M2, LMCD1, CCDC80, MAGEA12, ALOX5, DDX60L, TFG, ERH, CBX1, FSCN1, GID8,
RHOBTB1, PRKCA, GLYAT, SRSF9, SEMA3B, PTPMT1, GFM2, PLPP4, C12orf75, EID1, ARFGAP3, CNBP, OGFOD1, SEMA7A, DNAJB1, CLNS1A, EIF5, MYEOV, NME7, TRIM44, EID2, RUNX1, TENT5B, SYTL1, TAGLN2,
PTMA, TUFT1, TRIP13, UBAP2, PPM1G, EHBP1, SRSF2, MOB3B, PPP3CA, PPP1CC, CD59, NEK6, ACO1, SYNCRIP, GSG1, BAG2, AHNAK, ADORA2B, HSPE1, SRP68, NHSL2, TINAGL1, PCMT1, FADD, MIMS1,
MICAL2, MYL2, GLRX, SPANXA1, CMTM7, LEPROT, MCCC2, BMP4, ZFHX3, PABPC1, UGDH, FTSJ1, NUAK1, PLAT, CERS6, HERPUD1, RBFOX2, SIRPA, ADGRG1, MSL3, PGK1, ETS2, HSPH1, PML, MORF4L2,
GNG4, TXNDC11, ARPC2, TEX2, TREX1, PIGW, HR, MAGEA8, GLTP, NPR2, TMED10, FOXS1, COL5A1, SNAP23, SRSF1, FKBP9, PRNP, PPA1, HACD3, CDH4, LRRFIP1, MESD, KCNK1, TASOR2, HNMT,
TGFBR2, CTNNAL1, JPT1, CANX, MN1, PTS, DUSP7, TMEM98, PDE10A, BMP1, FRMD6, POLR1A, STAMBP, NDRG1, COL8A1, B2M, ZCCHC24, ADAMTS12, ESYT1, ANOS1, PODXL, SAV1, HIGD1A, STYXL1, MORF4L1,
LCK, KRT10, RBM7, GLIPR2, PITPNB
